Niclosamide (olamine)_AN3 CA
Homo sapiens, Harmonizome dataset Tahoe Therapeutics Tahoe 100M Perturbation Atlas

Niclosamide (olamine) perturbation in AN3 CA cell line (Tahoe Therapeutics)

Set type: drug perturbation
Association: gene-drug perturbation associations by differential expression of gene following drug perturbation
Measurement: gene expression by RNA-seq

Increased expression (100):
FTH1, VEGFA, ZNF292, KMT2E, AKAP9, GOLGA4, EEF2, ZEB1, QKI, JMJD1C, RAB7A, RPL13A, SREK1, DDIT4, PDGFC, RBPJ, FAM168A, BNIP3, RPL11, RPS6, RPS2, BTAF1, USP3, RNF145, RAD23B,
PHF3, KIAA1958, PABPC1, RLF, MGP, HSP90B1, RYBP, CREBRF, KMT2C, ID2, HELZ, FCHSD2, SEC63, ADM, SBF2, SKIC3, RPL35A, KDM5B, LOC112694756, REV3L, UGCG, UBE2E1, PIAS2, TMF1, DIPK2A,
SFTPA2, CD70, EPC1, PIK3C2A, RBM27, CALR, DMXL1, ARIH1, SLC2A3, TPD52, RPL21, RNMT, MT2A, RFX7, PPFIBP1, P4HB, MEOX2, SRP54, HERC3, NPM1, DDX46, OGA, RPS25, RPL12, MTF2,
MXI1, SSBP2, ZNF451, SMAP1, LCORL, RANBP9, RREB1, DHX29, CHKA, USP47, GPCPD1, MED13L, ZNF608, SYF2, RPS12, PDPK1, UBA6, LGR4, EIF2AK3, ELF2, ALCAM, FBXO11, STAT3, SREBF2, FMNL2

Decreased expression (100):
- PDE4D (phosphodiesterase 4D)
- VIM (vimentin)
- HMGA2 (high mobility group AT-hook 2)
- PRKG1 (protein kinase cGMP-dependent 1)
- CADM2 (cell adhesion molecule 2)
- PEG10 (paternally expressed 10)
- TEAD1 (TEA domain transcription factor 1)
- TSHZ2 (teashirt zinc finger homeobox 2)
- SCD (stearoyl-CoA desaturase)
- MEST (mesoderm specific transcript)
- HSP90AA1 (heat shock protein 90 alpha family class A member 1)
- IMMP2L (inner mitochondrial membrane peptidase subunit 2)
- ENO1 (enolase 1)
- UBC (ubiquitin C)
- HNRNPA2B1 (heterogeneous nuclear ribonucleoprotein A2/B1)
- SEPTIN11 (septin 11)
- RPS27A (ribosomal protein S27a)
- RANBP17 (RAN binding protein 17)
- CDK6 (cyclin dependent kinase 6)
- CTNNA1 (catenin alpha 1)
- DLG1 (discs large MAGUK scaffold protein 1)
- GAPDH (glyceraldehyde-3-phosphate dehydrogenase)
- PCBP2 (poly(rC) binding protein 2)
- ARL6IP1 (ARL6 interacting reticulophagy regulator 1)
- BCOR (BCL6 corepressor)
- TRIO (trio Rho guanine nucleotide exchange factor)
- AHNAK (AHNAK nucleoprotein)
- USP9X (ubiquitin specific peptidase 9 X-linked)
- CANX (calnexin)
- SLC38A2 (solute carrier family 38 member 2)
- FRYL (FRY like transcription coactivator)
- EXOC4 (exocyst complex component 4)
- MKI67 (marker of proliferation Ki-67)
- DIAPH3 (diaphanous related formin 3)
- APP (amyloid beta precursor protein)
- FNDC3B (fibronectin type III domain containing 3B)
- ZFP36L1 (ZFP36 like 1 zinc finger CCCH-type)
- HMGCS1 (3-hydroxy-3-methylglutaryl-CoA synthase 1)
- TTC28 (tetratricopeptide repeat domain 28)
- CENPF (centromere protein F)
- ASPM (assembly factor for spindle microtubules)
- BCAS3 (BCAS3 microtubule associated cell migration factor)
- LDHA (lactate dehydrogenase A)
- MIB1 (MIB E3 ubiquitin protein ligase 1)
- ENAH (ENAH actin regulator)
- B3GALT1 (beta-1,3-galactosyltransferase 1)
- NBEA (neurobeachin)
- SPAG9 (sperm associated antigen 9)
- DSCAM (DS cell adhesion molecule)
- TBL1X (transducin beta like 1 X-linked)
- GSE1 (Gse1 coiled-coil protein)
- CUX1 (cut like homeobox 1)
- EXOC6B (exocyst complex component 6B)
- HSPA8 (heat shock protein family A (Hsp70) member 8)
- HUWE1 (HECT, UBA and WWE domain containing E3 ubiquitin protein ligase 1)
- THSD4 (thrombospondin type 1 domain containing 4)
- HSPH1 (heat shock protein family H (Hsp110) member 1)
- WWOX (WW domain containing oxidoreductase)
- NUCKS1 (nuclear casein kinase and cyclin dependent kinase substrate 1)
- TPM4 (tropomyosin 4)
- TOP2B (DNA topoisomerase II beta)
- RAD21 (RAD21 cohesin complex component)
- VPS13B (vacuolar protein sorting 13 homolog B)
- BPTF (bromodomain PHD finger transcription factor)
- ARHGAP5 (Rho GTPase activating protein 5)
- RPL23 (ribosomal protein L23)
- TCF12 (transcription factor 12)
- SCMH1 (Scm polycomb group protein homolog 1)
- HMGB2 (high mobility group box 2)
- FNIP1 (folliculin interacting protein 1)
- ZBTB20 (zinc finger and BTB domain containing 20)
- GMDS (GDP-mannose 4,6-dehydratase)
- TOP2A (DNA topoisomerase II alpha)
- AKAP13 (A-kinase anchoring protein 13)
- MSRB3 (methionine sulfoxide reductase B3)
- DDX3X (DEAD-box helicase 3 X-linked)
- HDAC8 (histone deacetylase 8)
- SEMA6A (semaphorin 6A)
- IER3 (immediate early response 3)
- UVRAG (UV radiation resistance associated)
- FOXP1 (forkhead box P1)
- CENPE (centromere protein E)
- PRELID2 (PRELI domain containing 2)
- SMC1A (structural maintenance of chromosomes 1A)
- HSPA9 (heat shock protein family A (Hsp70) member 9)
- HIF1A (hypoxia inducible factor 1 subunit alpha)
- TNPO1 (transportin 1)
- EIF4A1 (eukaryotic translation initiation factor 4A1)
- MMP16 (matrix metallopeptidase 16)
- TXNRD1 (thioredoxin reductase 1)
- HNRNPC (heterogeneous nuclear ribonucleoprotein C)
- CKAP5 (cytoskeleton associated protein 5)
- CCNB1 (cyclin B1)
- AGAP1 (ArfGAP with GTPase domain, ankyrin repeat and PH domain 1)
- NT5C2 (5'-nucleotidase, cytosolic II)
- NSD2 (nuclear receptor binding SET domain protein 2)
- ANKS1B (ankyrin repeat and sterile alpha motif domain containing 1B)
- ANKRD17 (ankyrin repeat domain 17)
- SPDYA (speedy/RINGO cell cycle regulator family member A)
- MATR3 (matrin 3)
